Organism: Homo sapiens
Source: CM4AI KOLF21J CRISPRi Gene Perturbation Atlas, Harmonizome

Up-regulated genes (283):
OR2A12, ASTN1, TNFSF18, COL8A1, PRSS22, CARMIL3, FBXO6, CYB5A, MYOCOS, GPAT3, RNASE1, PDLIM3, PCDHGA7, TMPRSS5, S100A1, OGFOD2, PLCZ1, REM2, FNDC10, ZNF296, CSTA, ACBD3, UPK1A, LPA, THBD,
CD247, MYO5B, NLRP1, ABI3, ZAR1L, DENND2D, IGFBP7, FKBP6, TSKS, GJA3, DNAAF8, CATSPER3, BANF1, EXOC3L4, SPATA25, CCR9, FAM221B, AVPR1A, ANKRD13D, ANGPTL8, BBS5, PABPC1L2A, ACOT1, ADGB, LIMD2,
CD52, SPATA31H1, TERB1, ZNF441, TRMO, LEF1, FOLR1, GATA2, F2, ARGFX, NYNRIN, SLC23A1, SCN2A, RD3, MRPL16, SPATA32, BEX3, DNAJB12, LIF, CPHXL2, BNC1, MEIS1, HSP90B1, CARD16, ROPN1B,
OR10A2, BEST2, HGFAC, EIF5B, HPGD, ASB17, RFC2, ETV2, SH3TC2, ARR3, LRRC63, PRSS33, CEMP1, KCNH4, SCML4, ANO3, CGGBP1, ADGRE3, ASB6, PSPN, CPZ, OR7D2, PSORS1C2, AMDHD1, VMA12,
MSRB1, ANKS4B, CCDC152, PTGDR, P2RX2, H3-7, CLEC5A, TEKT1, HYLS1, TNFRSF19, USP48, AKAP7, CYP2J2, MSANTD1, PAX7, LY6G6D, OR14A2, ASCL3, VIM, TRIM29, LKAAEAR1, OR2A7, CA11, CAMK1G, PLGLB1,
EPHB3, FLI1, ACTR3C, MLLT11, IDO2, FGF3, ASB4, FDXACB1, CITED1, LCN2, ANKRD62, KRABD3, ORC6, TAC3, VMAC, IFRD1, CDC20B, CLNK, P2RY11, IRX4, DHDDS, PLEKHN1, ZFTRAF1, LRCOL1, OR1F1,
PARM1, NPIPA2, NEUROD2, NPAS4, RIPOR1, CTXN2, HCRTR2, FAM153A, NAPSA, GPR4, DEGS2, FSD2, BLMH, MRGBP, TTC21A, KLHDC8A, PCDHGA4, NEDD8, LRG1, CEP85L, COL20A1, FAM151A, FOXJ1, CTSF, CYP2F1,
SLC2A7, PCDHGC4, HSPB2, MYO18B, FLRT3, SIDT1, USP20, NUSAP1, TMEM31, LY6K, CCS, CLDN14, BTBD17, SHC4, TCERG1L, AGT, SPINK1, MYH7B, AAMDC, PCDHB11, ANKFN1, UCHL3, MTTP, CCL25, TMEM204,
C1QTNF7, KLF1, FCF1, OCSTAMP, RAD18, CATSPERH, ADAMTSL4, RFPL3, TMT1B, CHRNB3, GRHL1, NRSN1, ZNF503, RPUSD1, WDR93, BTLA, CFAP74, RXFP2, RNF112, CHTF8, CMKLR2, SFRP4, HRH4, YIF1A, DUSP9,
SRMS, GTSF1, EFHC1, CPLANE2, PHOSPHO1, LYL1, COP1, PCDHGB2, FERMT3, KCNV1, ECSIT, ITGA8, F11, ZNF396, LPAR5, OXGR1, MEP1B, SLC39A10, GFAP, OLAH, SURF4, ADAM20, FYB2, ZNF208, ZNF276,
KLHL31, EMILIN1, H2BC10, MYBL1, C11orf96, AMBP, AMHR2, GPR150, EDC4, TRPA1, ZNF837, TNS4, SPDYC, TBC1D10A, REEP1, SLC31A2, GPR183, SIGLECL1, FGFBP2, DNAJC22, DDX43, HTR2B, LRRC43, CLCF1, HRCT1,
PROS1, ASB16, ZC3H8, UQCRB, POTEI, PON1, TMEM79, ICAM4

Silenced gene: KIF2C
